# CRCGN009_HEPG2_24H:F20

Organism: Homo sapiens
Source: Harmonizome dataset Carcinogenome Chemical Perturbation Carcinogenicity Signatures
Set type: small molecule perturbation
Association: gene-small molecule perturbation associations by differential expression of gene following small molecule perturbation
Measurement: gene expression by L1000 assay

kepone 19.7 um perturbation at 24 h in HEPG2 (Carcinogenome)

Increased expression (1000):
TRAPPC6A, CCNA1, MSRA, INPP4B, LCN2, DFFA, GHR, HLA-DMA, CBR3, FBXL12, SHB, CPSF4, TERT, IFNAR1, ATP11B, ABCC5, ST3GAL5, CAPN1, RRS1, CARMIL1, SQOR, TENT4A, CCL2, CORO1A, IL1B,
KIF26B, FUT1, DNM1, PLA2G2F, MYLK, P4HTM, PTK2B, COQ8B, MAPKAPK5, PTGS2, ARMCX4, CIAO3, BTK, NOTCH1, FAIM, H2BC21, TIPARP, BUB1B, RAB11FIP1, CXCL2, BACE2, NFKBIE, VSX1, SLC27A3, SOCS2,
PSMB10, INTS3, PRSS16, GFOD1, SNX7, MAST2, PCDHGA11, PRKX, KCNA1, SLC9A3, IKBKE, AKAP5, ITFG1, STK10, TAS2R3, CAB39L, GJB5, DGKB, APOL5, TSC22D3, FCHO1, STIMATE, CACNB3, PRDM9, POU3F4,
HMOX1, FN3K, TACR3, GPC1, BRS3, CABP2, PRDM11, ZNF221, CHRM5, GNAT1, GRIN2A, LOXL1, CRELD2, OR2C1, CGRRF1, MYO15A, KHDRBS2, PLA2G4A, GPATCH2L, GPR176, PCDHA2, TAF5L, UBQLN2, IFT22, LINC02854,
PRKCQ, HTR3B, GRIN2B, MMP2, PRDM14, CHST4, PRELP, PAF1, LHX3, EMC10, PTPN1, CACNA1S, HCRTR1, PROP1, PRKAG2, ETV3, GPR50, SSTR1, MMP24, HOXB8, LOC102725023, MLLT11, HAT1, TRHR, EFR3B,
DRP2, COL19A1, HOXD12, SLC9A2, TEF, PDPN, THSD4, CACNG3, P2RY4, MYOZ3, USP27X, POU6F2, E2F2, CD200R1, CXCR4, CCDC57, MOB3B, JCAD, CA7, FOXH1, RPS6KA6, PRR15L, GPR32, TAS2R4, OR3A1,
MC3R, GPR85, LYN, SPINT4, DOT1L, COLEC10, MYO3A, PRTN3, ALX3, OR2F1, MTNR1A, BNC1, CDC45, FSHR, NIT1, FRMPD4, H4C7, CDK3, LIN7B, PTPRK, RFNG, GLRA1, CNGA1, DRD1, KCNE1,
HCN4, PCDHB1, EML3, ST6GALNAC5, PLA2G2E, PTGIR, NECAB2, VENTX, H2BC15, TAS2R9, BMP10, EPHA3, PRAMEF10, SOX2, SPRYD7, ZBTB3, OPN1SW, NEU2, CRX, HOXA10, ARHGAP8, TIMP2, BCO1, CA4, PRKG1,
RAI14, DMTF1, MGAM2, TNFSF8, SCN8A, FGF23, COL4A1, CLEC5A, NPHP1, PURG, KCNIP2, GRIK4, SLC5A2, OR10H3, EPN2, FSCN2, GABRA4, FZD1, TREH, WRNIP1, SAMD4B, SCN10A, TCIRG1, RFX3, SCIN,
MMAB, MCHR1, MAMLD1, NR5A1, POU1F1, GJA9, FGF5, UNC13A, AURKB, TREML2, ADGRG1, CHAC1, ZIC3, MAGEC3, NPY4R2, CELSR1, EPN3, AIPL1, HTR1E, CCT8L2, KMT2D, SLC16A2, GUCY2F, TRPM6, PIK3CA,
CDKL3, EMX1, PRRG3, DNMT3A, KLHL1, DNAI4, TCEA2, OR5I1, MC5R, NEUROG2, TBX5, GHRH, ARL4C, DNAJA4, PLK3, TAS2R16, POU4F3, SDK2, PTCD2, C2CD2L, SULF1, RIC3, USP53, TRHDE, LRRK1,
DNAH2, AANAT, NTNG2, TGFB3, PACC1, SLC34A1, SYP, SPIN2A, KCNH6, IL36R, LRIT1, KRTAP2-3, OR10J1, ZNF549, CACNA1F, SCN4A, TBX1, PKD2L2, ACVRL1, SSTR4, KIAA1614, GJA5, SERPINE1, OR2J3, RAB11FIP2,
FSHB, NPBWR2, HES2, FGF18, EYA3, CCL1, OR12D3, NKX6-1, RNLS, USP29, NDUFAF5, PDE6A, LBX1, C5AR2, PLEKHG5, LRRC49, RGL4, SPACA1, JHY, ZFR2, TCP10L, HUNK, CRYBA4, KCNB2, ATP2B3,
AMELY, RAC2, TRIM49B, PEX11A, PMM2, JPH3, HTR1B, STYK1, MUC1, GNG13, IMPG2, H2BC3, GNAT2, FCRLB, SPATA17, GJB4, FSTL4, TFAP2A, VAV3, SEC14L4, CCDC30, YPEL5, IKBKB, GBX2, SLC24A4,
FEZF2, DNAH6, TEX13A, ZNF235, NPAP1, GPR6, IL4R, CLDN14, CACNG2, RAPGEF1, SBDS, PCDHGA1, CCKAR, PSG2, GRM7, INSRR, POU2F3, OR2B2, GABRB2, FLT4, PRKCE, ACOXL, SLC28A1, SIGLEC6, SRI,
HSPB3, CRYGA, THRB, GPR37L1, LGALS12, CAMK2A, ST8SIA3, SMIM40, KCNA10, LSR, DLEC1, TBX6, DPH2, TFDP3, KCNH1, CLXN, CD101, SLC52A1, IFT54, PSG11, PHKA1, GH2, PDE12, UGT1A8, ANO2,
HOXA6, TIMM50, RXFP3, TMEM143, SPATA7, OPRD1, OTUD7B, MKRN3, ZNF35, CCNH, CCDC33, KIF24, ARID5B, LGALS13, PTK2, GPR45, TAS2R7, TRANK1, BEST2, TP53AIP1, PITPNM3, TEX15, B3GALT1, ONECUT1, PPIL6,
SLC28A3, CNKSR2, KIR3DL1, FAM90A1, CSNK1E, KCNJ3, PTPN6, IFNW1, KERA, KCNA5, FBXW10B, NMBR, NPVF, COG2, OPRK1, CYSLTR1, GCNT4, CASP10, ZNF215, EFNB3, BARX1, CDKL5, ADCY2, TMPRSS5, CDX4,
PHAF1, STX4, MROH9, NTN1, OMD, LOC124900193, CABP5, PRAMEF13, ADAMTS8, AVPR2, DLGAP2, IMPG1, NOL3, GRB7, TAC3, PMFBP1, TAAR5, TBXA2R, ZNF585B, KIRREL1, INHBA, PCDHGA9, RAD21L1, MOCS1, KCNJ14,
KRTAP5-3, TMEM40, OR10H1, IFNA5, NOVA2, CEMP1, FAM246A, KCNJ9, SOX14, DCAF4, AGAP2, NHLH1, DRC11, CHRM2, PAPOLB, AIFM2, EDN1, NIPSNAP3B, KCNQ4, IL22, SLC2A4, ST8SIA2, ARHGAP28, KCNJ4, BZW2,
APOBR, GADD45A, FOXJ2, FGFBP1, NGRN, FBXL7, FGF22, PCDHA6, RIMBP2, GABRA5, TTC22, CAPN9, WASHC5, CFLAR, GRPR, SH3BP5, BHMT, SLC1A7, ANP32D, OR2F2, GPR12, GPR75, S100G, FOXD3, LPAR2,
PAX4, OR7C1, GHSR, KLF8, OR3A2, ADCYAP1R1, H1-1, MASP1, TAC4, GREM1, DUSP4, PLN, SARM1, SLC22A2, CACNA1C, IL9, AMOT, FAM153A, PPP4R4, ZKSCAN3, NCR1, EFCAB6, ANGPT4, DUSP11, SYNPO2,
PAX1, FOXE3, KCNV2, OR3A3, GPR21, LAMB4, TRIM46, DIPK2B, PSME3IP1, G6PC2, MAPK11, NR2E3, RTL8A, KRT35, PNMA3, RIPK4, PSPN, TRIM13, SPON1, KIAA1549L, XRCC3, EPB41L4A, GNRHR, ADAMTS12, SLC8A2,
RHBDF1, IFT27, OMP, SORCS3, MSR1, SEMA3D, MAGIX, PLP2, RFTN1, WNT7B, RNF17, GP5, AQP7, ADAMTS20, TICAM1, GJA8, RAPGEF3, KCNK5, TRPC5, MS4A12, FPGT-TNNI3K, MRAS, NOL6, PACS1, GNL1,
ZNF749, GRID2, PPEF1, GTPBP10, SLC27A6, SNPH, NIPAL2, SLITRK2, HTR7, MTMR10, MRLN, PMAIP1, TRPC6, ZNF154, ARHGEF9, ZNF407, DNMT3L, EGF, UPK2, CASS4, CFAP46, B3GALT5, IGFBP3, KIAA0319, RRH,
SPATA31A3, SUGCT, ANKRD37, KCND1, ULBP1, KCNJ1, H1-5, COL8A2, FRMD1, GHRHR, GTF2IRD2B, KCNA4, SMNDC1, DGKA, KCNB1, PDE6C, CSF1, CDKL1, HOXA3, RGS20, VHL, ALAS1, PRH1-TAS2R14, NFATC4, MOK,
HEMK2, JUN, P2RX3, PLXNB1, IL1R1, RSPH14, FMNL3, MTNR1B, ELAC1, HOXA2, TMLHE, GPC5, ZBTB7C, ADRA1A, NHERF2, PKDREJ, TGFBR2, CSHL1, TAS2R13, CDCP1, PLA2R1, CACNB1, PLA2G3, OR11A1, EXOC6B,
DRD3, LINC02210-CRHR1, ACTL6B, KHDC1L, POFUT2, ATP6V1B1, HTR1A, CST8, EXD3, FRS2, NRP2, CPLX2, ACOT11, CLCA4, CIBAR1, ZC3H12A, TIGD6, GPR25, RHBDL1, H2BC6, ZIC4, AMELX, S1PR2, CARD14, VGLL1,
NECTIN1, LMAN1L, POM121L2, DKK3, CCDC82, KLK15, TMEM212, CDH22, OR2H2, CADM3, VPS50, TRAF3IP2, SCN3B, SPAG8, IFNA6, GSC2, CNTN5, SLC5A12, LUZP4, REM1, MYCT1, MTFR1, OR7C2, CRHR2, GUCA2B,
MMP13, SPAM1, SLC22A13, KRT3, OR1A1, DOP1B, PTPN21, H2BC14, NEUROG3, NOPCHAP1, LNPEP, OR2B6, PDE6H, CHRNA4, ADRA2B, HTR5A, HYAL4, RASAL1, DNAJB5, NPFF, KCNJ5, GPR173, ZNF780B, RGCC, EFNA2,
KITLG, HTR6, TRPC3, DBF4B, HSF2BP, ZNF507, OR2W1, PRMT8, TRAPPC14, ADAM18, ABCA4, PPP1R2C, SLC30A3, SEMA7A, CFAP43, TRPC7, SMIM41, PELI1, SHH, IL1RAPL2, PDZD7, MS4A2, SLC25A12, BTBD7, AQP8,
MAGEB3, IL17F, GABRR1, PTTG2, EPHA7, ZFP36, MID2, MEF2C, DOCK5, PPARA, LMX1B, GFM1, AP3M2, USP7, KALRN, CCL7, GPR87, TDRD12, PPARD, DHRS9, OR1E2, GABRR2, NOX3, CRYGB, TAB1,
TFCP2L1, AP4E1, FGF8, HTRA1, PARP11, ADAMTS6, USH2A, AVPR1A, TNFSF18, CCDC144A, TLL2, IKZF4, MCC, FGFR2, OCM2, SCN2A, GPX5, NXPH3, PRRG2, KIR2DL4, GPRC5D, GUCA1B, HOXA1, RAB40A, TRAIP,
DNAJC28, ANKRD2, B3GALT4, OR1A2, RYR2, PPP1R14D, RALYL, RLN2, FGF20, CFAP68, KRT37, CDHR5, TSNAXIP1, PLSCR2, WNT8B, ITGA5, IL12RB1, RNF122, SLC7A10, CETN1, ANKH, MEP1B, ALPK3, PHACTR1, BMP15,
TUBAL3, OR1D4, RBPJL, WNT1, TEC, ZNF391, SLC22A8, GNAT3, EPYC, ZNF331, ZNF613, CRYBB1, GJD3, SPATA6L, EN1, CYSLTR2, SSTR3, ZNF157, GLRA3, AIRE, MYH7, TBX4, CALM3, NOX4, CHRNA10,
HOXB1, RFPL1, CIITA, IFNA1, SYN3, CRB1, TAPBP, CPLX3, KCNQ3, RTN2, SOX1, OR7E24, CLIC5, ANXA1, KCNMB3, SPICE1, TSHB, RNF2, CACNB4, NR1H2, OR2J2, SNX13, MAU2, GPR132, GPR68,
CALCR, CCDC177, COL8A1, GALR2, CDY1, ZNF81, H2BC17, KCNE2, TMEM8B, FAABTP, IQSEC2, DLX6, MEPE, LTB, NEU3, TPBG, VN1R1, IFT38, PAPPA2, MLNR, ZNF234, TNFRSF11A, CNTNAP3B, OR1G1, AJAP1,
PRKCI, IL19, DLK2, MAPK12, BRSK2, FGF12, PTPRN, ZNF225, LGALS9C, FRAS1, KCNC4, TRPM1, IQSEC3, ETV6, MEAK7, WNT3, IL5RA, IFNA10, KRTAP9-9, RASL10A, CHD6, F11R, SLC5A4, ALOXE3, THPO,
HOXA4, PIK3R5, MC2R, RPL39L, UBA7, MYL9, HRK, SLC30A4, ABCC9, KRT12, TNP2, MAGEB1, TNFAIP8L2-SCNM1, IL25, CCDC40, ARHGEF38, CDH9, NALF1, SLC6A7, CDH8, PHEX, FAM13C, ASIC3, SPEG, AGBL3,
CPLANE1, PLSCR1, TRIM2, SIGLEC9, MTHFR, DTX2, HPGDS, PSG5, MMP9, KIR2DS2, MAP4K2, KCNF1, OR1E1, SOSTDC1, RASGRF1, TRIM49D2, OPN1MW3, APBA2, PREX2, RFX1, ELOA2, LRRC3, XCR1, TOPBP1, SCRN3

Decreased expression (1000):
PROS1 PSMG1 STAMBP ABL1 UBE3C GLOD4 HSD17B11 LRPAP1 TM9SF2 B4GAT1 TWF2 SLC7A5 PARP1 DHRS7 CNDP2 TCFL5 PPP2R3C ETFB ANKRD10 CCT7 LBR PCBD1 GAA ENOPH1 PUF60
CRYZ PYCR1 VAT1 CDK4 STK25 C5 CD320 ARFIP2 PCCB FASTKD5 IARS2 MRPL12 RNASE7 SNX6 GALE ATP6V0B MRPS2 RPS4Y1 TCERG1 SLC5A6 ABCF3 SLC35B1 AKR7A2 SDHB BLMH
LYRM1 TATDN2 TXLNA PLEKHJ1 AMDHD2 NNT CASC3 LOC112694756 TIMM9 SCAND1 RPIA ABCB6 TARBP1 MRPS16 ASCC3 POLR1A PGM1 HYOU1 PLOD3 DYNLT3 GTPBP8 C2CD5 HMGA2 MRPL19 AKT1
SH3D19 SNX17 TRAPPC3 IGF2BP2 CDC20 GNAS PRCP CCNA2 PIK3R4 PGAM4 SLC35F2 POLR2I AFG3L2 LYPLA1 HMG20B ZW10 HDAC2 IQGAP2 SKIC2 HSD17B10 BLVRA CLTC PLK1 CASP7 EAPP
TIMM13 BST2 DDB2 CEBPA NIPSNAP1 CHMP4B TOP2A NCK2 RNF167 ANXA7 ELAVL1 MLEC MNAT1 TSPAN4 GNPDA1 PEBP1 CDK6 QDPR FIS1 HERPUD1 ASF1B CCDC86 ANKRD17 IDH1 DCTD
DAG1 COLGALT1 CARM1 STMN1 TSPAN3 HNRNPH2 DECR1 JPT1 AHSG APOA1 ZNF274 MBIP PPP1CA FOXO4 MAP3K4 POLE2 DCPS CHPT1 APOH RXYLT1 BDH1 SRP54 SCCPDH PRKCZ SLC2A8
COL9A3 ADO CYTH1 EZH2 SACM1L ZDHHC6 CBX3 FKBP3 NUDC APOA2 CASK TOMM34 RRAGA DHRS11 SRSF9 SUZ12 SUV39H1 PMPCA TUFM GPS1 ANXA5 MBNL3 CST3 CHEK1 CHMP6
MRPS7 PPIC URM1 SEC61A1 RBM14-RBM4 NELFB RSRC1 CSE1L KLHL21 SELENOF KDM1A GRSF1 CRYL1 UBA1 UBA6 PXMP2 ANO10 CCT4 TUBG1 PSME2 PSMD10 CTR9 BNIP3 ATP1B1 RSU1
PPP1R14B STUB1 KIF2C SORD MSX1 CD151 ALDOC PTER TRPC4AP VKORC1 SERPINC1 ID2 KDELR2 BABAM2 CDC25B BZW1 RGS2 ABCE1 SNAPC1 PSME1 INTS13 CCT3 LSM4 GAMT PTGDS
UBE2C MARCKSL1 STAT1 SLC2A6 CHIC2 PIP4K2A SLC37A4 CPVL RNMT PLIN3 DEAF1 WDR12 SLC39A6 EIF3B HIBCH ZNF443 HNRNPR CMC2 NELFA SOBP MAP4K4 BAZ1A MYDGF GCDH FBXL4
BLCAP MYC MAN2B1 CLPX TBC1D4 TMX1 HNRNPF KIF14 AASDHPPT EDF1 ZNF556 SMARCA4 USP33 HNRNPA2B1 NPC1 LGMN CTNNBL1 SLC25A20 CENPA RUVBL1 PRMT3 ALDH18A1 MRFAP1L1 ECHS1 EPB41L2
KLC1 GFUS RSAD1 PM20D1 PLA2G15 ELOVL6 TAGLN TRIOBP ARL6IP4 GCSH ZCCHC24 RAD51C CHSY1 NPY RBBP4 MAGED1 MACF1 UGDH HDAC1 UBB RHOB MRPS31 AAR2 PGRMC1 APOB
PUM2 CSTF1 CDKN2A CDK1 NAP1L4 TMEM147 EXOSC9 AKAP11 ITIH2 RPS19 EBNA1BP2 SACS NOAZFP CCDC90B HSPA4L USP8 YTHDF2 SERBP1 CLUH BUD23 PHGDH PSMD3 GMPPA CORO1C CTSA
SYNGR2 COCH APOC3 ALG9 MKNK1 EIF4H IGF2R DHRS2 POLDIP2 TRAPPC4 PAICS TACC3 CNPY2 ASAH1 TPX2 XPO6 MRPL23 ARHGAP19 AGBL5 MTCH2 TRIM28 INTS6 PMF1-BGLAP CTTN PRDX4
LSM7 EIPR1 ODAM OAZ1 HMGN1 HHEX TMEM135 COASY DDX1 NCOA6 ATP1A4 RNF114 RPL18 PRPSAP1 PTGES3 EMC6 ALG6 SPAST PCM1 CPNE1 PLOD1 XPNPEP1 GTPBP6 RMDN1 ENDOG
HSPD1 GNA11 FBXO7 RETSAT RCHY1 NUP62 ATP5F1A IL32 KANSL1 AHCYL1 TP53 OLA1 MEMO1 SLC39A4 COPB1 STT3A POLR2G UBP1 RTRAF SLIRP RFC2 RFX7 MRGBP LANCL1 CHEK2
NRBF2 PKIG TBC1D16 DCP2 GPX4 RAB5IF TMEM165 GDE1 RALY IMPA2 PEPD DAZAP1 PFKP NEDD8 RNPS1 PABPC1 MICU2 ATP6V0E2 MID1IP1 ENTPD6 RNF220 JADE1 ACOT9 PRMT1 HSPBP1
WAPL POLA1 RAB22A CCL19 HADHB LAMP2 CRTAP CETN3 WDR1 ALDH1A2 HSD17B12 TOP1 MTERF3 WASF1 LSM6 AGA GATD3 PPP4R1 TRAPPC12 DSN1 RPN2 IBTK MAGEA1 RDH11 RPS6KA1
GTF2A2 FTL RPLP0 ERBB2 AATF ANXA3 AGTPBP1 TRAFD1 SCARB1 PSMD8 KRT10 SRMS FGL1 CHST11 PCYT2 FAH IDE DYNC1H1 H1-0 AMBP PTTG1IP TBC1D3G OTUD3 CHKA MAEA
EIF4EBP1 SLC43A1 SERPINA7 ARCN1 SLC25A6 PYGL TBP NDUFS5 GMPS APRT NDRG3 YWHAQ ATP5F1D SCML2 AGMAT TTC28 TMCO1 SNX1 STK26 LPGAT1 DYNLL1 RPP38 PHYH PRDX1 HACD2
UQCR10 PPA2 TMEM38B POMGNT1 EMID1 GNAI2 CEP76 ZEB2 ARMCX6 EML4 MCUR1 LRRC20 RCOR1 PAXIP1 DLAT TOP2B SEPTIN6 TEX264 SMCO4 YTHDC1 NCLN AAMP LRBA GTF2E2 SMARCA5
POLR2B APMAP SLC35H1 FAM216A EEF1A1 BCOR SPOP MEAF6 SERPIND1 NT5DC2 ZMYM2 SCAMP4 ERH NGLY1 PRPS2 TMED3 UBE2M LRIG1 YRDC TPM1 MACROD1 CNNM3 AP1AR AKAP8 SLC25A11
EMC8 CHMP1A RAB7A ASPSCR1 GRPEL1 TALDO1 AHCY GATB GLRX HERC5 BCL7B TFDP1 ZBTB11 BTBD3 NECAB3 CDKN3 LIMA1 RPS25 MGA P4HB RPL11 DCXR PTP4A2 CAPZB TBCB
ATMIN MELK CNOT9 DYNLRB1 XRCC5 SMARCD2 PPP2R2A SAV1 RPS27L NDUFS8 STXBP2 RPL7 SMYD5 URGCP PDIA5 ARL6IP1 HNRNPD PABPC3 HIF1AN GRWD1 HLTF SLC25A10 SPTAN1 ATRAID STX10
TIPIN U2SURP PPIA XPO1 LANCL2 ORM2 ATG9A GCFC2 TIMM23 TSPAN6 SNX10 CDC123 RPAP3 NDUFA3 TARS1 COQ2 PTOV1 DPAGT1 RNF187 IGFBP1 BOLA2B UQCRQ B3GAT3 PPP2R1A SLC27A5
PPID ATP5F1E ACTG1 THOP1 COX6C MTG1 SNX24 FRG1 SEPHS1 C1GALT1 PEX10 PFAS OSBPL9 PGLS STX18 PRSS2 SBNO1 PFN1 AP2M1 ELF2 RPS26 CDC6 PCBP4 CHERP ASGR1
APLP2 CDK2AP1 ACIN1 OXSM SIAH2 ZNF83 RIOX2 MTCL1 DPF2 STAT5B PSMB3 RAP1GAP MDH1 KMT5B NELFCD COQ3 UPF3A MARCHF7 CTBP1 NPR2 DNM1L SEC23A RGN EED POLA2
NPLOC4 TXNDC5 TTC38 SULT2A1 UPF2 OXSR1 NDUFV1 PIP4K2B MTTP DHX29 SPTBN1 RPL21 IMPDH2 SEC23IP PRNP APOE SPG21 TCEAL4 XPOT RAP1GDS1 RPS8 RPL37 RPS15 CTSC TUBB4B
FGG SAC3D1 ANAPC10 NFS1 MPDU1 YBX1 PPM1G UROS UTP18 RRP1B DUS1L VAPA DNMT3B MAGEA12 UBE2E1 ZDHHC3 PPIF POTEF RHOT1 ADAM10 AKAP10 SEC24C MKRN2 HSP90AA1 STXBP3
CRISPLD2 USP22 RPS29 VWA1 WDR82 RPL23A PCNA HCFC2 DNAJC8 INPP5A POLR2F CARS2 THYN1 HNRNPM IER3 RNF130 CAPNS1 ZNF106 ANP32E ANAPC5 CLTA NSD2 GYS1 FER SOAT1
CNIH1 RPS23 RPL6 EIF6 ATAD2 TUBB4A BCAS3 EIF3I DDX49 RPL36 BABAM1 LHPP LGALS3BP SIX1 PRKAR1A MSH6 LYSET RPL39 NRDC ATP5ME ANAPC15 NUP98 GNG7 MFAP1 LARS2
MAP2K2 UQCRC1 SNX4 CTSH PHC2 ARGLU1 GADD45GIP1 SYNGR3 ZNF518A COPZ1 ATP6AP2 NOLC1 DENND5A LOC128031832 RPS27 CHI3L2 NDUFS7 MGST2 BECN1 MCAM CENPE RANGRF SPCS1 SRSF3 IFT25
BIRC5 RAI1 MZT2B HMGCS1 CCT6A EIF4E ACAA1 SELENOP IFI35 GET1 ASAP1 P3H4 LOC100533997 CKS2 DTYMK ZPR1 RPL41 DDX46 FIBP POLR3D PSPC1 MRPS17 LDHD DENR MAGEA2B
CDIPT FBXO11 COMMD3-BMI1 NDUFAF3 DNAAF2 BCLAF1 HPD MXRA7 FAM50A ARMC6 BATF3 HPS5 NBPF3 MAP3K1 KRR1 PIP5K1B DBF4 UBTF ESF1 TMEM106C RPLP1 HKDC1 CAPRIN1 RLIM NCOA4
GPD1L SLC16A6 ATP6AP1 SUPT16H ODF2 COPS4 C4BPB PREB ASXL1 RRAGC KYAT3 KIF20B SIGMAR1 SLC35A5 JMJD6 RPS13 GTPBP3 TTI1 TESC UTP3 CNPY3 ZFYVE16 PTPRM FAM110A DNAJB1
MED28 RPS2 TUBA1C ZDHHC24 ATP5F1B DBR1 REV3L MAD2L1 AGAP4 TSPAN13 PEX3 KDM3A BMAL2 ECI2 CCT2 GGH ITIH3 ISOC2 ATP5IF1 SLC3A2 NME1 RBM6 DUSP9 PEX13 CCL13
PPIG DHRS4 ENPP2 RPS17 DDB1 GSK3B PSMA6 HOOK2 MAPK1IP1L CERS2 EEF1A2 OXLD1 GPATCH8 SKIC8 CDK2AP2 TUBA1B CKAP5 MRPS22 RBM4 ATP5MJ GALNT11 HMMR TBC1D12 PNPLA6 ENTR1
TECR PDCD11 MUL1 FCHSD2 SSUH2 PSAT1 NCBP3 PRUNE1 CCDC88A MTIF2 PSMA3 TTC27 STAU1 ANP32A NPC2 IFT52 ACLY NACC2 NDC1 UGT2B28 SDHD ECHDC1 RAB8A TMEM248 SEMA4D
DDTL ALDH9A1 RPS3A ARPC1A RUVBL2 S100PBP ERO1A ARMCX3 NDUFA1 IDI1 SNRPF SAA4 NUP93 B2M TERF2IP RPP30 SULT1A2 PSMB4 SERPINI1 CCP110 RPS12 CDKN1C ZZZ3 NUTF2 SCRIB
CRK ATP5MF SNF8 ZMPSTE24 DHCR7 NRIP1 ITPRID2 DIABLO TRA2B NHP2 CEP43 NUP133 ETNK1 PHB1 DUSP6 CHUK SMC1A MIS18BP1 RPL7A NPDC1 SSNA1 MIS18A ITCH GALK1 TMEM184C
